Gene list: P2RY8 knockdown 96h A375
Species: Homo sapiens
Database: Enrichr library L1000 Kinase and GPCR Perturbations
Set type: genes differentially expressed after knockdown, knockout, mutation or overexpression of the named gene
Resource: https://clue.io/

Up-regulated or higher (300):
AAK1, ABL1, ACRV1, ADAM22, ADAT1, ADCK2, ADCYAP1R1, AFF2, AFF4, AKAP5, ANKS1B, AOC2, APOOL, ARFGEF2, ARHGEF15, ARSF, ARVCF, ASCL3, ATG10, ATG13, ATP2B3, ATP4B, ATP6V1D, B3GNT3, B9D2,
BMP8B, BRAF, BRSK2, BTNL2, C3orf36, CACFD1, CACNB4, CAMTA1, CCDC30, CCDC87, CCDC92, CCR7, CCSER2, CCT8L2, CD28, CDK5R1, CDKL2, CEACAM4, CELF3, CENPO, CEP162, CEP41, CFAP410, CFAP70, CFAP74,
CHIA, CHRNA2, CHRNA6, CIRSR, CLDN11, CNR2, COMT, CRB1, CRYBB2P1, CST8, CTLA4, CTSG, CYLC1, CYP2A7P1, CZIB, DCLK2, DGCR5, DHRS12, DLGAP2, DLGAP4, DLX6, DNAH2, DNAH3, DNAJC6, DOCK3,
DOCK5, DRD2, DRICH1, DTNB, DUSP21, EFNA5, EFR3B, ELP6, EMILIN2, EPM2A, ERCC4, EXTL3, F11, FAM182B, FAM66D, FBXW10B, FBXW11, FEM1B, FFAR3, FLJ11292, GABARAPL3, GABRG2, GABRR2, GAD2, GCFC2,
GEMIN7, GH2, GJC2, GLRB, GNAO1, GNG7, GPR45, GPR75, GRB10, HACL2, HAND2, HCFC1, HEATR3, HECW1, HS3ST1, HTT, IBA57, ID2, IFITM3, IFT81, IKBKB, IL10, IL17A, IL21, INE1,
INKA2, INPP5K, IQCK, IRS4, KCNA2, KCNA4, KCNE2, KCNJ5, KCNQ3, KIAA0509, KIF5A, KIF5C, KIR3DX1, KLF17P1, KLHL29, KRT33B, L3MBTL1, LAMA3, LHB, LIMD1, LINC00652, LMTK2, LOC100130331, LOC100131510, LOC100131825,
LOC100507164, LOC284244, LOC441204, LOC647070, LOC729164, LOC730227, LYZL6, MAGEF1, MAML3, MAP2K2, MAP2K5, MAPK11, MAS1, MC5R, MDM2, MEPE, METTL22, MGC2889, MIP, MRTFA, MSI1, MTNR1A, MTOR, MTUS2, MYL10,
MYO15A, NDNF, NKX2-5, NOCT, NOS1, NPHP4, NR6A1, NRIP2, NTRK3, ODAD2, ONECUT1, OR12D2, OR1D2, OR52A1, OR7C2, PADI1, PAK6, PARD6A, PCNX2, PDCD1, PDCD2, PDE1C, PGLYRP4, PHAF1, PIK3C3,
PIK3R2, PML, PODNL1, POLR3B, PQBP1, PRAMEF11, PRDM4, PRDX2, PREX2, PRKACG, PROP1, PSG11, PTPN21, RAB6B, RALYL, RAP1GAP, RAX, RB1, RBM8A, REEP2, REM1, RFC1, RGS6, RGSL1, RHOV,
RLBP1, RNF122, RNF8, ROBO4, RPL19, RPL37A, RPS10, RPUSD2, RXRB, SCAND2P, SCN10A, SCN8A, SCUBE3, SEC63, SEMA7A, SEZ6L, SH3GL3, SHOX, SIRPB1, SLC12A4, SLC1A4, SLC25A14, SLC39A9, SLC4A5, SLC5A7,
SMIM8, SNRK, SOX18, SPN, SSX3, ST7L, STAP2, STXBP5L, SYN3, TAAR5, TATDN2, TBC1D30, TBX6, TCFL5, TCP10L, TEX13B, TEX28, TEX41, TFG, TNFRSF13B, TNR, TRIM48, TRPC2, TSPY1, TTC21B,
TUB, TUBA1B, TUBGCP4, UBE3A, ULBP1, ULK4, USP29, VIPR2, VPS13C, VPS13D, VPS53, WSCD2, ZC3H7B, ZCCHC14, ZFPL1, ZNF132, ZNF221, ZNF287, ZNF3, ZNF337, ZNF669, ZNF692, ZNF79, ZNRF4, ZSWIM1

Down-regulated or lower (300):
NPAS1, RUVBL1, H4C1, ERAP1, ZNF234, OTUD7B, RECQL4, PCDHB17P, DHX34, CHAF1A, USP27X, GARNL3, LILRP2, DRAP1, TAFAZZIN, ZNF355P, CCHCR1, SLC4A2, IGHA1, SPHK2, PMF1, PRR13, HOXD12, SUV39H2, SYCP1,
CASQ1, SIRT1, BRF1, KRT37, TMEM50A, PRKCG, PSMC3IP, LRRC14, CD207, GUSBP11, ZSCAN12, OR2J2, RNF17, DAZAP2, ABCB8, SHPK, RNF41, KRT35, TAS2R9, CTCF, CENPT, DRD4, TIGD6, BRCA2, CCDC134,
MAPK8, CRACDL, RCAN3, LOC729799, TERF2, PCDHA2, ADAM3A, CDK13, TRIM3, PLEKHH3, GCM2, UBE2L6, ZBTB7C, ASMTL-AS1, SMPD2, JPT2, GPR135, BRF2, KLRA1P, CDY1, NDUFAF5, HOXD1, CCDC144A, CD63, SLC35D2,
CEBPA, RHBDL1, CIZ1, M6PR, DCAF15, DNAJB12, H3C1, ZNF324, TAPBP, CEP135, RNF216, PGRMC1, PYCR3, TBC1D10B, PDC, JAK3, CALU, LIMK1, USP49, H4C4, VWF, SPOUT1, H2BC3, EXOSC2, STAG2,
TAB1, RPS14, POLR1E, PABPN1, EXOSC1, SLC19A3, SACK1E, UTP20, KRT8P12, PYGO1, DCAF8, PEX14, PHF8, PGP, DHX58, MOGS, HGH1, SNTB2, PKMYT1, TAS2R10, ANKMY1, SOX12, DDX11, THTPA, ZNF362,
BMPR1B, NAA40, GYPE, FBXL8, DNM1L, CYTH4, NHERF2, IL36G, MIS18A, LHX1, SSTR1, VAC14, NTN3, CRYBA1, IFNA8, RECQL5, CPLX2, POLRMT, SLC7A5, CABP2, FZR1, GUCY2F, APTX, DDX28, OR2F2,
BLZF1, SLC4A10, GPR107, CIRBP, SPATA31C2, VSX1, LPAL2, NACA2, GZMM, NSL1, KIF24, MTG1, SLC5A4, ZBP1, MTNAP1, BMP3, ADGB, GPR25, CREB3L1, RBMXL2, KIAA1661, KDELR2, THOC5, LINC00837, MTHFSD,
POU4F3, CYP2F1, SLC25A31, NIN, MOS, RNF31, TRPM2, UXS1, SLC39A1, KPNA1, PCGF1, MROH9, H4C5, GTSE1, GJA3, SIPA1L3, CRX, TRAF2, GABRG3, SMG7-AS1, MTMR12, GLRA1, AUNIP, PHLPP1, TSPAN4,
SGF29, DAZL, TBR1, CDKL5, HNRNPA3P1, LOC100287590, RHOT2, TEX12, LOC1720, TRAV8-3, MSH4, DYRK1A, JPH3, RASSF9, PTTG2, CFAP43, GSC2, ENTPD2, KRTAP4-7, RRM2, CREBBP, C5AR2, MRPS18C, ERP44, CHRD,
ATP5MG, KRAS, FBXO4, DONSON, DGKE, POFUT2, CD8B, RBM34, NLE1, NUBP2, TP53AIP1, SQSTM1, GRTP1, CREB3, BMP2K, APOBR, LRIT1, SMG9, ALX3, HS3ST3B1, KCNC4, BRDT, FCN2, KCNE1, DELEC1,
PSMA2, JAKMIP2, INS, DOT1L, SOX1, RAD51, SCAF11, MLL4, CHRNA10, ATXN3L, VRK3, AGBL3, CCDC91, IGH, OGFOD1, ASCL2, WDR62, ATP6V0A4, TRMT44, KRT32, NAGLU, YARS2, TAF5, SLC9A2, COX6A1,
RAB7A, IDS, ZNF613, HIC1, IKBKG, NRF1, RHBDF2, SPATA1, CACYBP, ZFTRAF1, FOXE3, PHTF2, TBC1D13, OGFR, RPS6, ZNF41, EIF3K, IGLV6-57, GTF2F1, ZNF202, LOC100127886, SMYD5, ACOXL, USP21, SFI1
